Organism: Mus musculus
Source: Enrichr library Gene Perturbations from GEO
Set type: genes differentially expressed after knockdown, knockout, mutation or overexpression of the named gene
Resource: http://www.ncbi.nlm.nih.gov/geo/

Up-regulated or higher (425):
4833439L19Rik, Aadac, Abcb11, Abcb4, Abcg5, Abhd4, Acaa2, Acadm, Acat3, Acot13, Acox2, Acsl1, Adh1, Adh5, Adipor2, Agmat, Agt, Agxt, Ak3, Akr1a1, Akr1c13, Akr1c19, Akr1c20, Akr1c6, Aldh1a1,
Aldh1b1, Aldh2, Aldh6a1, Aldh8a1, Aldoa, Ambp, Amy1, Anapc13, Anapc5, Ang, Angptl3, Anpep, Aplp2, Apoc2, Apoc3, Apoc4, Apol9b, Apom, Aqp8, Arsa, Asgr1, Asgr2, Aspg, Atp5f1a, Atp5f1b,
Atp5f1c, Atp5f1e, Atp5pd, Atp5pf, Atp5po, Atp6v1f, B2m, BC089597, Bcl6, Bdh1, Bhmt2, Bkgd, Bloc1s1, Blvrb, Bola3, Bphl, Bst2, Btg1, C1ra, C2, C3, C4b, C4bp, C8g, Ca3,
Cat, Ccs, Cd1d1, Cd5l, Cdipt, Ces1c, Ces1d, Ces1e, Ces1f, Cfb, Cfi, Cluh, Cmbl, Cmtm8, Coasy, Col18a1, Comt, Cox4i1, Cox5a, Cox5b, Cox6a1, Coxfa4, Cp, Cpn2, Cpox,
Cpt2, Crot, Cryz, Cs, Csad, Ctsb, Ctsh, Cyb5a, Cyc1, Cyp1a2, Cyp2a4, Cyp2a5, Cyp2c23, Cyp2c29, Cyp2c37, Cyp2c40, Cyp2d10, Cyp2d26, Cyp2d34, Cyp2e1, Cyp2f2, Cyp2j5, Cyp3a11, Cyp3a16, Cyp3a25,
Cyp3a41a, Cyp3a44, Cyp7a1, Dbi, Dcaf11, Ddi2, Decr2, Degs1, Depp1, Dhcr24, Dhrs7, Dio1, Dnajc7, Dpyd, Dpys, Ebp, Echdc2, Echdc3, Echs1, Eef1a1, Eif1, Elob, Elovl2, Elovl5, Enho,
Ephx1, Erg28, Erp29, Errfi1, Esd, Etfa, Etfb, Etfdh, Etnppl, F10, F2, Fabp1, Fads2, Fasn, Fbp1, Fetub, Fgb, Fgg, Fkbp2, Fmc1, Fpgs, G6pc1, Gabarapl1, Gamt, Gc,
Gcat, Gcdh, Gcgr, Gchfr, Galt, Gldc, Glo1, Gls2, Gltpd2, Glud1, Gpat4, Gpd1, Gpi1, Gpt2, Gpx1, Grhpr, Gsta1, Gsta3, Gstk1, Gstm1, Gstm3, Gsto1, Gstp1, Gulo, H2-Q10,
H2aj, H2az2, Hadhb, Hamp, Hao1, Hc, Hebp1, Herpud1, Hgd, Hibadh, Hint1, Hint2, Hmgcl, Hmgcs1, Hmgcs2, Hnrnpk, Hp, Hpx, Hsd11b1, Hsd17b4, Hsd3b7, Htatip2, Ifi27, Ifitm3, Igfbp2,
Iigp1, Inhca, Inmt, Itih2, Itih3, Itih4, Itm2b, Khk, Klhdc3, Kyat3, Lamp1, Lamtor2, Ldlr, Lect2, Lims2, Lonp1, Man2a1, Maob, Gckr, MARC2, Marco, Mbl2, Mgst1, Micos13, Mif,
Mlycd, Mrpl12, Mrpl14, Msmo1, Msrb1, Mst1, mt-Co2, mt-Nd4l, Mtarc1, Mug1, Mug2, Mup5, Myom2, Nadk, Naprt, Nat8f1, Ndrg2, Ndufa1, Ndufa9, Ndufb10, Ndufb11, Ndufb7, Ndufb8, Ndufs1, Ndufs2,
Ndufs6, Ndufs7, Ndufv1, Nectin1, Nipsnap1, Nme2, Nr2f6, Hrg, Nsmf, Oaz1, Pabpc1, Pak6, Pate5, Pcbd1, Pcx, Pcyt2, Pepd, Perp, Pex11a, Pgk1, Pgm2, Pgrmc1, Phyh, Phyhd1, Pigr,
Pipox, Plg, Plpp3, Pmpcb, Pnpo, Rbp4, Pon1, Ppib, Prdx2, Preb, Proc, Psen2, Psmb10, Psmd11, Ptprz1, Pygl, Pzp2, Qprt, Rab5if, Rer1, Rgn, Rida, Rnaseh2c, Rnaset2b, Rnf125,
Rnpepl1, Rpl10, Rpl18, Rpl18a, Rpl41, Rpl7a, Rplp1, Rps13, Rps16, Rps2, Rps21, Rps23, Rps27l, Rps28, Rps29, Rps3, Rps7, Rsrp1, Sardh, Scap, Scarb1, Sdhb, Sdhd, Sdr42e1, Sec14l2,
Sec61b, Selenbp1, Selenbp2, Sem1, Sephs2, Serf2, Serpina1b, Serpina6, Serpinc1, Serpind1, Serpinf1, Serpinf2, Serping1, Sil1, Sirt3, Slc16a2, Slc19a2, Slc22a1, Slc25a11, Slc25a5, Slc27a2, Slc27a5, Slc38a3, Slc39a4, Slc39a7,
Slc47a1, Slc6a13, Acat2, Sod2, Sord, Spp2, Sqor, Sqstm1, Srebf1, St3gal5, Suclg1, Suds3, Suox, Taldo1, Tfr2, Timm13, Tm7sf2, Tmbim6, Tmed10, Tmprss6, Tnfaip8l1, Tpmt, Tpt1, Trf, Trp53inp2,
Tspan31, Ttc39c, Tufm, Txn1, Txn2, Ubb, Ubc, Uba52, Ugdh, Ugt2b37, Ugt2b38, Ugt2b5, Uox, Upb1, Uqcr10, Uqcr11, Uqcrc2, Uqcrfs1, Uqcrh, Uqcrq, Urah, Vdac1, Vkorc1, Vtn, Wfdc21

Down-regulated or lower (175):
0610005C13Rik, 3000002C10Rik, Aass, Acaa1a, Acaa1b, Acot1, Acox1, Ahcy, Ahsg, Alas1, Alb, Aldh1l1, Aldob, Amacr, Apoa1, Apoa4, Apoa5, Apoc1, Apoe, Apoh, Asic5, Asl, Ass1, Tat, Atf5,
Atp1a1, Atp5mc3, Atp5mk, Azgp1, Bnip3, Cbr1, Cdk5r2, Cdo1, Ces3b, Cfhr2, Chchd2, Cidec, Cops6, Cox17, Cox6c, Creb3l3, Ctsl, Cyp2d12, Cyp2d9, Cyp3a13, Cyp4a10, Cyp4a14, Cyp4a31, Cyp7b1, Dbp,
Dcaf12l2, Dcn, Gpt, Ech1, Eci2, Edf1, Egfr, Ehhadh, Eif4ebp3, Ephx2, F12, Fau, Fga, Ftcd, Fth1, Ftl1, Gadd45g, Gm9757, Gnmt, Got1, Grn, Grpel1, Gstt3, H1f10, H1f2,
H2-D1, H2-K1, H2-M2, H2-Q2, H2-Q4, H2-Q5, H2-Q7, H2-T23, H3f3b, Hba-a1, Hba-a2, Hbb-bt, Hpd, Hprt1, Hsd17b10, Hsp90aa1, Hspa5, Hspa8, Igfbp1, Insig2, Klf2, Krt18, Krt8, Lars2, Ldha,
Lrg1, Lsr, Mat1a, Morf4l2, Mrpl20, Mrpl55, Mrps12, Mt1, Mt2, Mup3, Mup4, Ndufa13, Ndufb9, Nnmt, Oat, Orm1, Orm2, Pah, Pck1, Pigt, Plin5, Ppa1, Psma2, Psma5, Psmb5,
Psmc1, Psmc4, Psmd3, Ptms, Rack1, Rarres2, Retreg1, Retsat, Rnase4, Rpl11, Rpl12, Rpl3, Rpl5, Rps14, Rps18, Rps20, Rps27, Rps27a, Rps3a1, Rps5, Rusc1, S100a10, Saa1, Saa2, Sdsl,
Sec14l4, Serinc1, Serinc3, Serpina1d, Serpina1e, Serpina3c, Serpina3j, Serpina3k, Serpina3m, Serpina3n, Mup1, Slc25a25, Slc25a47, Slc37a4, Slc6a9, Sult1a1, Sult1d1, Tbrg1, Tdo2, Tm4sf4, Tmed9, Tymp, Ugt2a3, Ugt3a1, Ugt3a2

Gene set: Dnajc7 KO mouse GSE56557 sample 2443
Study: GSE56557
